Organism: Homo sapiens
Source: Harmonizome dataset Tahoe Therapeutics Tahoe 100M Perturbation Atlas
Set type: drug perturbation
Association: gene-drug perturbation associations by differential expression of gene following drug perturbation
Measurement: gene expression by RNA-seq

Increased expression (100):
FRMD6, FLNB, ACTG1, ARHGAP22, EEF2, ZNF438, LOC112694756, LAMB3, SRRM2, FRMD4A, AGO2, PHC2, SMURF2, HSPA8, FLNA, NAV2, C2CD2, MCL1, PABPC1, PPP1R15A, COL27A1, PBX3, HMGA2, PRRC2A, TPM4,
ASAP2, GFPT2, HSP90AB1, DDX5, AKAP12, KPNB1, RAD51B, RGS4, MTDH, ZBTB38, GALNT18, SET, DST, SSR3, CEP250, RRM2, ANXA2, SLC4A7, SIPA1L1, RNF213, SMTN, MYH9, PARP14, PITPNC1, HELZ2,
EFNB2, DEK, EIF4H, SQSTM1, IFI16, HSPD1, MMAB, TM4SF1, DYNC1H1, DOCK1, CTIF, ENO1, LARGE1, TRIM44, SURF4, SLC38A1, HNRNPA1, RERE, NUDC, CASP4, JUN, ABL2, PABPC4, RACK1, SF3B1,
EIF3A, UBE2G2, DDX17, STC1, IMMP2L, RPS4X, PRKCE, FKBP15, SLC25A6, MAPKAP1, ARHGEF28, ADTRP, FEZ2, SERPINE1, PIEZO1, ARHGAP39, CMIP, HDLBP, VAV2, MAPK13, BAZ1A, SLFN5, SAMD12, TRAPPC9, GALNT6

Decreased expression (100):
- GAPDH (glyceraldehyde-3-phosphate dehydrogenase)
- MCTP1 (multiple C2 and transmembrane domain containing 1)
- DLC1 (DLC1 Rho GTPase activating protein)
- ZNF292 (zinc finger protein 292)
- ZFAND3 (zinc finger AN1-type containing 3)
- PTK2 (protein tyrosine kinase 2)
- SBF2 (SET binding factor 2)
- RBM39 (RNA binding motif protein 39)
- UBR5 (ubiquitin protein ligase E3 component n-recognin 5)
- PUM2 (pumilio RNA binding family member 2)
- TMSB10 (thymosin beta 10)
- RAD21 (RAD21 cohesin complex component)
- JMJD1C (jumonji domain containing 1C)
- HSPA5 (heat shock protein family A (Hsp70) member 5)
- ATP13A3 (ATPase 13A3)
- TRIO (trio Rho guanine nucleotide exchange factor)
- DHX15 (DEAH-box helicase 15)
- DIAPH3 (diaphanous related formin 3)
- MAP4K5 (mitogen-activated protein kinase kinase kinase kinase 5)
- RPL26 (ribosomal protein L26)
- TTR (transthyretin)
- CCNL1 (cyclin L1)
- TM9SF3 (transmembrane 9 superfamily member 3)
- SEMA3A (semaphorin 3A)
- MDM2 (MDM2 proto-oncogene)
- SETD5 (SET domain containing 5)
- PGK1 (phosphoglycerate kinase 1)
- MT2A (metallothionein 2A)
- NUP58 (nucleoporin 58)
- RPL9 (ribosomal protein L9)
- VPS13B (vacuolar protein sorting 13 homolog B)
- RPS21 (ribosomal protein S21)
- PKM (pyruvate kinase M1/2)
- MKLN1 (muskelin 1)
- KMT2E (lysine methyltransferase 2E (inactive))
- BIRC6 (baculoviral IAP repeat containing 6)
- KMT2C (lysine methyltransferase 2C)
- POTEF (POTE ankyrin domain family member F)
- FOXJ3 (forkhead box J3)
- USP34 (ubiquitin specific peptidase 34)
- COG5 (component of oligomeric golgi complex 5)
- PTMA (prothymosin alpha)
- RPS15 (ribosomal protein S15)
- NKTR (natural killer cell triggering receptor)
- ANKRD12 (ankyrin repeat domain 12)
- ZMYM2 (zinc finger MYM-type containing 2)
- PHLDA1 (pleckstrin homology like domain family A member 1)
- USP3 (ubiquitin specific peptidase 3)
- RPL32 (ribosomal protein L32)
- TRAM1 (translocation associated membrane protein 1)
- ARID2 (AT-rich interaction domain 2)
- NAMPT (nicotinamide phosphoribosyltransferase)
- CNOT4 (CCR4-NOT transcription complex subunit 4)
- KDM6A (lysine demethylase 6A)
- RPS2 (ribosomal protein S2)
- BRD4 (bromodomain containing 4)
- CDC73 (cell division cycle 73)
- RLF (RLF zinc finger)
- RPS24 (ribosomal protein S24)
- RBM25 (RNA binding motif protein 25)
- TFG (trafficking from ER to golgi regulator)
- LRPPRC (leucine rich pentatricopeptide repeat containing)
- NF1 (neurofibromin 1)
- SRPK2 (SRSF protein kinase 2)
- CNOT2 (CCR4-NOT transcription complex subunit 2)
- ARID4B (AT-rich interaction domain 4B)
- RPLP2 (ribosomal protein lateral stalk subunit P2)
- ZCCHC7 (zinc finger CCHC-type containing 7)
- RPL28 (ribosomal protein L28)
- SPAG9 (sperm associated antigen 9)
- GARS1 (glycyl-tRNA synthetase 1)
- DENND4A (DENN domain containing 4A)
- RPL19 (ribosomal protein L19)
- NIPBL (NIPBL cohesin loading factor)
- CLTC (clathrin heavy chain)
- ANKRD17 (ankyrin repeat domain 17)
- ECT2 (epithelial cell transforming 2)
- MIS18BP1 (MIS18 binding protein 1)
- TXNRD1 (thioredoxin reductase 1)
- RHEB (Ras homolog, mTORC1 binding)
- LCORL (ligand dependent nuclear receptor corepressor like)
- NFAT5 (nuclear factor of activated T cells 5)
- FNDC3B (fibronectin type III domain containing 3B)
- ADAM17 (ADAM metallopeptidase domain 17)
- RPL5 (ribosomal protein L5)
- EVI5 (ecotropic viral integration site 5)
- TBL1XR1 (TBL1X/Y related 1)
- TAF1D (TATA-box binding protein associated factor, RNA polymerase I subunit D)
- ARIH1 (ariadne RBR E3 ubiquitin protein ligase 1)
- ADAM9 (ADAM metallopeptidase domain 9)
- MTAP (methylthioadenosine phosphorylase)
- NFKBIZ (NFKB inhibitor zeta)
- CANX (calnexin)
- AP3B1 (adaptor related protein complex 3 subunit beta 1)
- PTBP3 (polypyrimidine tract binding protein 3)
- HELZ (helicase with zinc finger)
- RPL21 (ribosomal protein L21)
- MNAT1 (MNAT1 component of CDK activating kinase)
- UBA6 (ubiquitin like modifier activating enzyme 6)
- LDHA (lactate dehydrogenase A)

Gene list: Elagolix sodium_RKO
Elagolix sodium perturbation in RKO cell line (Tahoe Therapeutics)
